bethanechol-3537
Homo sapiens, Harmonizome dataset CMAP Signatures of Differentially Expressed Genes for Small Molecules

Set type: small molecule perturbation
Association: gene-small molecule associations by differential expression of gene following small molecule perturbation
Measurement: gene expression by microarray

Increased expression (100):
ADAM23, AFF1, AGAP2, AKR1C1, ALDH3B1, APBA3, ARID5A, ATXN2L, BARX2, BAZ2A, BMP15, BTBD8, BTRC, CD83, CDKN2D, CFAP410, CNTNAP2, COPG2IT1, CORO7, CRLF2, CSF1R, CSF2RA, DDR1-DT, DNAI2, DNAJB12,
DPF1, DSC3, EDNRA, ELOA2, ELOVL5, EXOSC1, EXT1, FKBP15, GABBR2, GJA8, GLDC, GPC3, GPR135, GPR143, GPR3, GRIA3, H4C5, HAMP, ICAM1, IFI16, IFT140, IKZF4, IPO8, ITM2C, LIMCH1,
LOC729164, MAN1A2, MAPK8IP3, MKRN3, MTA2, MUC6, NCAPH2, NEB, NELL2, NEUROD1, NFATC1, NPAS1, NPHP4, NUDCD3, PAIP2B, PARP8, PDE1C, PIGC, PLEKHA2, PLXNC1, PPP2R1B, PPP5C, PRR4, PSMD5, R3HDM1,
RAB3A, RAB6B, RGCC, RPS3A, S100A8, SAPCD1, SIRPA, SIX3, SLC12A6, SLIT1, SLIT2, SORBS3, SPOCK3, STK4, STOM, SYBU, TASL, TIMM8A, TLR2, TNK2, TPMT, TRIM14, TYRP1, UCN, ZNF136

Decreased expression (99):
H2AC15, DAGLA, PALM, FLNC, B3GNT3, CLUHP3, CHST8, GABRB2, CXCR2, VEZT, MAP4K2, CEMIP2, TRAPPC6A, H1-4, CIC, PITPNM1, CRELD1, ZNF750, CXADR, PRODH, EIF5A2, TRAPPC14, RPAP1, ACAD10, MVD,
CNGB3, ROM1, GNAZ, RASL11B, KIF13A, ALOX12P2, CAMTA2, EMID1, PIGN, DPY19L1P1, CDK3, C22orf46P, PCDHB3, TMLHE, MINDY1, SEMA6D, GBP2, PRR14L, FRMD1, TOM1, PCDHB8, FOXN2, POM121, NT5DC3, PRELID3A,
FGGY, ERCC4, ACSL4, UPK3B, VEGFB, CLCA1, ZNF141, DAPP1, CFD, KRT24, ZNF606, BCKDHA, LINC03124, S100A4, OPA3, VLDLR, HCAR3, SLC44A1, ADGRE5, ZNF428, PLXNA3, ZDHHC14, DNAJC3, ENTPD5, AAAS,
ZNF701, ARHGDIB, FGF23, FSTL3, TUBA3C, BEGAIN, MAP1S, EPPK1, XAB2, TSC22D4, STARD5, B3GALT4, HPN, ZNF442, TRIM25, ZNF324, GCNT1, CCDC68, PRRG2, WDR19, TNKS2, USP20, NR1H2, BIN3
